Bcl6 Reinforces Preserve Fitness GSE122746 1
Mus musculus, Enrichr library RNAseq Automatic GEO Signatures Mouse

Study: GSE122746
Set type: genes differentially expressed between conditions of a GEO RNA-seq study

Up-regulated or higher (250):
Abcg2, Abcg4, Abhd14a, Abracl, Acot3, Acot4, Acsm5, Adamts12, Adamts15, Adora2a, Ahcyl2, AI854703, Akr1c13, Akt1, Aldh3b3, Alms1-ps2, Amhr2, Amigo2, Ankrd24, Appl2, Arap1, Arhgap10, Arhgef37, Arid3a, Arid3b,
Atp5mc1, BC021891, BC049352, Bcar3, Bcl6, Bhlhb9, Bltp3b, Bmf, Bzw2, C1qtnf5, C9orf72, Ca4, Cabcoco1, Cadps2, Ccdc80, Ccnd3, Ccnl1, Cdhr5, Cdk14, Cdk2, Cdkn2c, Cep41, Cept1, Cerk, Cfap43,
Clk1, Col12a1, Cpa3, Cradd, Csnk1e, Ctla2b, Ctsc, Cxcl9, Cyp4b1, Dapk1, Dgkh, Dlgap4, Dmpk, Dok3, Donson, Dpp9, Dpt, Dusp10, Eci3, Egln3, Elmod2, Endod1, Entrep1, Epdr1, Eps8,
Ercc1, Esr1, Etv3, Evi5, Fads1, Fads3, Fam117a, Fgl2, Fhod3, Filip1l, Flvcr2, Gbp2, Gbp3, Rgs16, Ggh, Glrx, Gm17971, Gm19065, Gm3883, Gnai1, Gpc1, Gpr152, Gpr160, Gprc5b, Gsta3,
Gstt2, Hacd1, Hdac4, Hic2, Higd1b, Hopx, Hr, Hspd1-ps4, Igfals, Igfbp4, Il18bp, Inhbb, Inka2, Irs2, Itga7, Kcnq4, Kcns3, Kctd17, Klhl13, Lair1, Lbh, Ldaf1, Lgals9, Lpar4, Lpin3,
Lpp, Lrrn4, Lsamp, Lurap1l, Ly6c1, Map3k5, Mapre2, Meis3, Mepce, Mest, Mfng, Mgst3, Morc4, Mpp2, Mrps6, Ms4a4a, Nabp1, Nipsnap1, Nnt, Npr2, Ntpcr, Nxpe5, P2rx4, Pabpc1l, Pawr,
Pced1b, Pde3a, Peg3, Phyhd1, Pim3, Pkig, Pla2g15, Plod2, Plscr2, Plxna4, Ppard, Prelid2, Prlr, Prnp, Prps2, Psmb10, Psmb8, Ptpn4, Rasa3, Rasl11b, Rgl1, Rnasel, Rnf144a, Rnf166, Rnf19b,
Rtn4rl1, Sack1a, Sash1, Scamp2, Scamp5, Sdk2, Selenop, Sema4a, Serpine1, Sh3pxd2b, Sh3tc1, Sidt2, Sik1, Sipa1l2, Sla2, Slc25a25, Slc7a14, Slit3, Smoc1, Smyd1, Smyd2, Sncg, Sntb2, Snx18, Socs2,
Sptlc2, Srgap3, Srgn, Srpx2, St3gal4, St3gal6, Stk39, Svep1, Tagln, Tbc1d10b, Tbc1d9, Tbl1x, Tcf7, Tcf7l2, Tcn2, Tdg, Tdrp, Tgm2, Thy1, Tlr8, Tm6sf1, Tmcc3, Tnfaip8, Tpst1, Tra2a,
Trpv1, Tsc22d1, Ttc36, Ttpa, Ttyh2, Twist2, Ube2z, Upp1, Upp2, Usp29, Utp14a, Vnn3, Vps37b, Wdpcp, Wrnip1, Wscd2, Wwtr1, Yeats2, Zbtb42, Zdhhc13, Zfp608, Zfp703, Zfp704, Zim1, Zswim6

Down-regulated or lower (250):
Thra, Fetub, Pnpt1, Fgf14, Acad10, Gramd1c, Ninj1, Gys2, Bbof1, Polr3k, Adora1, Col4a5, Asl, Pdia5, Celsr3, Spryd7, Fam234a, Fastkd1, Deptor, Etfa, Il15ra, Tars3, Pex2, Atl3, Acat2,
Nudt12, Entpd4, Herc3, Lgr6, Slc25a35, Lctl, Kbtbd11, Larp1b, Cd274, Plgrkt, Efna5, Aspa, Tlr5, Camsap3, Phka2, Lrrc39, Ybx2, Dars1, Radil, Cdk8, Lrig1, Lrg1, Plekhb1, Angptl1, Tsku,
Slc47a1, Plpp6, Zswim5, Lman1, Stxbp2, Abca2, Tatdn3, Tmem184a, Gm43595, Ubxn2a, Thrb, Entpd4b, Egln1, Sulf2, Cacna1a, Nmnat1, Ttl, Ltbp2, Shtn1, Mreg, Kyat1, Adam9, Pm20d1, Ltc4s, Optn,
Ank2, Npffr1, Slc11a2, Gss, Pdik1l, Ldhd, Pla2g7, Echdc2, Tbc1d8b, Sec14l4, Prelp, Rbpms, Sh3gl3, Osbp2, Slc25a26, E2f6, Aldoc, Hadhb, Pctp, Dhrs13, Itpr2, Gcat, Dcun1d4, Tmem109, Hadhb-ps,
Ift70b, Kcp, BC026585, Scn1b, P2ry1, Clpx, Ppp1cb, Golim4, Flot2, Stradb, Mavs, Slco4a1, Slc18b1, Bri3bp, Oxr1, Acsm3, Ermp1, Mblac2, Vkorc1l1, P2rx5, Ccdc17, Eef2kmt, Id2, Entpd5, Gtpbp10,
Pgrmc2, Glud1, Myo5b, Hoxc4, Xrcc5, Tceanc, Tbc1d4, Gas2, Slc9a6, Plcb3, Pde4a, Tmem184c, Stk38l, Fktn, Golm1, Ankef1, Idh2, Slc1a4, Epb41l5, Ppm1k, Coq6, BC028528, Pals1, Dock5, Sipa1l1,
Me3, Cox6b2, Klhl42, Gm10762, Txnrd3, Pcyox1, Fat1, Kng2, Cerkl, Xk, Blvra, Cdh2, Wdr6, Prpsap2, BC029214, Zrsr2-ps1, Perm1, Anxa5, Calr4, Gmpr, Maob, Polr3g, Sctr, Niban1, Defb42,
Fzd7, Rnf150, Ifi27l2a, Popdc2, Man2a2, Pmm2, Nrbp2, Hoxc6, Grtp1, Rnpep, Cxadr, Hook1, Pnp2, Plekhf1, Flvcr1, Fam222a, Lyrm9, Hp, Klhl5, Tmem97, Dnaaf10, Rab40b, Hmox2, Rhou, Jade1,
Spring1, S100b, BC024139, Mapre3, Slc33a1, Klhl2, Ppm1a, Pecr, Rnf152, A830018L16Rik, Fut8, Etfbkmt, Tcp10b, Ptgds, Top1mt, Pon1, Micu3, Ptk2b, Ripor2, Slc37a4, Dmtn, Slc19a2, Adk, Fut4, Jmjd4,
Mthfd1, Erlin2, Nmnat3, Capns1, Vldlr, Kcnk2, Ttc7b, Sorcs2, Tlcd4, Ttc38, Clic3, Pank1, Galm, Gfra1, Tmem278, Aldh5a1, Aldh6a1, Dap, Zdhhc2, Rdh10, Gmnn, Ahcyl1, Shpk, Oxct1, Arhgdig
